Organism: Homo sapiens
Source: Enrichr library LINCS L1000 Chem Pert
Set type: genes differentially expressed after treatment with a drug or compound
Resource: https://clue.io/

Up-regulated or higher (9):
APEH, HNRNPH2, KERA, TAF4, COQ8B, PPCDC, DICER1, XPNPEP2, SPATA6

Down-regulated or lower (7):
ARHGAP28, CEP85, DIMT1, GAL, HTR3A, OR10J1, ZSCAN5A

Gene set: CPC015 MCF7 6H-benzopurpurin (b)-10.0
